fluoxetine mus musculus gds2803 chdir
Mus musculus, Enrichr library Drug Perturbations from GEO 2014

Study: GDS2803
Set type: genes differentially expressed after treatment with a drug or compound
Resource: http://www.ncbi.nlm.nih.gov/geo/

Up-regulated or higher (281):
Ptn, Cst3, Trim2, Bsg, Cplx2, Sparc, Serpina3n, Pde2a, Acvr1c, Hnrnpc, Cox6b1, Hax1, Gng3, Chchd2, Scd2, Hsp90aa1, Hsph1, C330006P03Rik, Mmd, Ubqln2, Rpl39-ps1, Pgam1, Ywhab, Atxn10, Rasgrp1,
Basp1, Scg2, Rps6-ps4, App, Uqcrb, Zfr, Sat1, Mt1, Hmgcs1, Tanc1, Hexb, Sh3bgrl3, Hnrnpab, Arl1, Nrep, Rtn3, Nrn1, Kcnk1, H3f3b, Ppp2r1a, Mt2, Npy, Ndufc1, Arpc2, Slc4a10,
LOC100503721, Nme1, Atp6v1a, H2bc4, Grp, Eif4g2, Cdc42, Prnp, Tuba4a, GM19420, Ndufa3, Trnp1, Ywhah, Smim14, Fam107a, Rgs4, Bcas1, Fdft1, Atp1b2, Mllt11, Cox5b, H2bc24, Actg1, Vgf, Ndrg4,
Ran, Cap1, Zwint, Ndufv3, Rps29, Gapdh, Syn1, Skil, Vdac1, Rheb, Aqp4, Atp6v1e1, Npcd, Actb, Dynll1, Morf4l1-ps1, Mrpl39, Cox7a2, Ubb-ps, Cox5a, Lynx1, Gm6788, Dnaja1, Chgb, Mif,
Trf, Odc1, Pfn2, Tubb2a-ps2, Slc20a1, Nefl, Chl1, Gabrb1, Ctsb, Egr3, GM3601, Csf1r, Calm1, Klhl2, Fth1, Penk, Rgs2, Clu, Lrpap1, Chchd2l2, Morf4l2, Atp5mc3, Gm13430, Nefm, Rpl10,
Synj1, C1qb, Syn2, Hpcal4, Slc25a4, Slc5a3, Ttyh1, Tubb2a, Rpl7a, Nsf, Dynlrb1, Vim, Gm4076, Tubb4b, Cpe, Smim48, Rpl22, Slc25a3, Uchl1, Ociad2, Morf4l1, Syne1, Hspa8, Mdh2, Cops9,
Napb, Gm14295, Ddr1, RAB1, Aplp1, Hycc2, Ier5, Fam13c, Snca, Chchd10, Nnat, Ndufc2, Kif5c, Ctnnb1, Efr3a, Prdx1, Cfl1, Gm3150, Atp1b1, Tuba1b, Klf9, Kxd1, Cd81, Stmn4, Tma7,
Fabp5, Cnn3, Prss23, Srp14, Slc25a5, Park7, Ubc, Scg3, Tuba1a, Fscn1, Myh9, Rgs5, Slc1a2, Gm8894, Rpl34, Lingo1, Hsbp1, Calr, Itm2b, LOC100048117, Large1, Nckap1, Pebp1, Csnk1a1, Ube2e3,
Mdh1, Atp6v0c, Gdi2, Map1lc3a, Ppp1r3c, Gfap, Gja1, Mfap3l, Tbca, Snap91, Matn2, Atp6v1d, Map1lc3b, Frrs1l, Pcdh8, Bdnf, Ndufb6, Tubb2b, Slc16a1, Selenof, Tamalin, Ndufa1, Cav2, Ly6e, Atp5f1d,
Acvr1, Ednrb, Cox6a1, Pgk1, S100a6, Cycs, Pls3, Ywhag, B2m, Lgals1, Atp6v1b2, Stmn2, Apcdd1, Sorl1, Rpl41, Tagln3, Ctss, Atp1a2, Tmem47, Selenow, Gm5526, Psap, Dner, Dynlt3, Itgb8,
Eef1a1, Stum, Gm13363, Ppia, Rprm, Timp2, Fkbp1a, Arpp21, Dclk1, Snx3, Atp6v1c1, Dbi, Snap47, Tubb5, Atp6ap2, Gm12481, Gde1, Ddah1, Ttr, Prdx6, Nrcam, Dhrs1, Txn1, Tspan13, Myl12b,
Rhob, Prkar1b, Cd9, Nop10, Hcfc1r1, Trak2

Down-regulated or lower (293):
2610005L07Rik, 2900052N01Rik, 5031426D15Rik, Abi2, Aco2, Actr3, Adcy1, Ahi1, AI593442, Akr1a1, Aldoc, Ank3, Apoe, Arhgef25, Arpc1a, Atp2b1, Atp5f1a, Atp5pd, Atp6v1g2, Auts2, AV170656, AW492692, B830032F12, BB131085, BB184086,
BB259283, BC094435, Bex1, BF458407, BG064946, Bhlhe22, BI738328, BM938299, Hpca, Cacnb4, Cadm1, Calb1, Calm2, Calm3, Camk2a, Camk2b, Camk2n1, Camkk2, Camkv, Capza2, Ccnh, Ccni, Cct6a, Cdk14, Celf2,
Celf5, Chn1, Clk1, Cltc, Copg2os2, Cpeb4, Cpne6, Cpne7, Cpsf6, Crym, Cyfip2, Daam1, Dbp, Ddx5, Dgkz, Dlgap1, Dnm1, Dsp, Dynll2, Eef1b2, Eid1, Eif1, Eif4a2, Eif4h, Elmod1,
Eno2, Hlf, Etnk1, Fam171b, Fam81a, Fau, Fbxl16, Foxg1, Fut9, Gabarapl1, Gabra5, Gas5, Glrb, Glul, Gm10269, Gm10335, Gm12191, Gm16409, Gm2710, Gm4354, Gnai1, Gnaq, Gpd2, Gpi1, Gpm6a,
Gpm6b, Gria1, Gria2, Gria3, Grk3, Grm5, Gstm5, Gucy1b1, Hnrnpa2b1, Hnrnpa3, Hnrnpd, Hnrnpdl, Hnrnph1, Hnrnpk, Hnrnpu, Hspa12a, Id2, Ik, Itfg1, Itm2c, Itpka, Itpr1, Kalrn, Kbtbd11, Kifc2,
Lasp1, Ldhb, Limd2, Lrrn1, Lrrn3, Luc7l2, Luc7l3, Macf1, Maged1, Malat1, Mapk1, Mapk10, Mapre2, Marcksl1, Mast3, Mat2a, Matr3, Mef2a, Meg3, Megf9, Mfge8, Miat, Mobp, Mtfp1, Mycbp2,
Myt1l, Naca, Nap1l5, Nbea, Ndn, Ndufa5, Ndufs8, Ndufv1, Nedd4l, Neurod6, Nfia, Nptn, Nr1d2, Nrxn1, Nsg2, Nucks1, Ogfrl1, Olfm1, Opcml, Osbpl1a, Oxr1, Pabpn1, Pds5b, Pfdn5, Phactr1,
Pja1, Pja2, Pak1, Plpp3, Ccn3, Pnisr, Ppp1cb, Ppp3ca, Ppp3r1, Prdm8, Mbp, Prkcb, Prxl2a, Psip1, Ptk2b, Purb, R3hdm1, Rab2a, Rab6a, Rapgef2, Rasgef1a, Rasgrf1, Rbfox1, Rbm3, Rfx3,
Cck, Snurf, Rpl11, Rpl13, Rpl13a, Rpl14, Rpl14-ps1, Rpl17-ps10, Rpl17-ps9, Rpl21, Rpl23a, Rpl26, Rpl27a, Rpl3, Rpl31, Rpl31-ps17, Rpl35, Rpl37a, Rpl37rt, Rpl38, Rpl4, Rpl8, Rpl9, Rplp2, Rps10,
Rps11, Rps12, Rps15, Rps16-ps2, Rps19, Rps21, Rps24, Rps27a, Rps27rt, Rps28, Rps3a2, Rps7, Rps8, Rtn4, Ryr2, Scg5, Scn2a, Scn3b, Scn8a, Septin3, Serinc1, Serpini1, Sfpq, Sipa1l1, Skp1,
Slc12a5, Slc6a1, Snhg11, Snhg14, Sod1, Sort1, Sparcl1, Speg, Sptbn1, Srrm1, Srrm2, Srsf1, Srsf3, St6galnac5, Stmn1, Stxbp6, Sub1, Syt1, Syt16, Syt7, Tcf4, Tenm2, Thra, Tkt, Tmx4,
Tpi1, Tppp, Tra2b, Tspyl4, Ttc3, Tub, Unc80, Uqcrc2, Vbp1, Wbp11, Wdr6, Ywhae, Ywhaq, Ywhaz, Zbtb18, Zeb2, Zfp445, Zfp526
